Gene set: LJP005 SKBR3 24H-buparlisib-3.33
Species: Homo sapiens
Database: Enrichr library LINCS L1000 Chem Pert
Set type: genes differentially expressed after treatment with a drug or compound
Resource: https://clue.io/

Up-regulated or higher (132):
IER3 TRIM2 SEMA5A CDKN1B EIF2S3 PAM LPAR1 MB GABRP NDRG2 CAPN2 CRABP2 BNIP3L HIP1R CTDSP2 SMAD3 PTX3 ACSM3 MTUS1 POLR1D BCL6 CD55 LGALS1 RGCC AHNAK
ERBB3 MARCKS KDM3A MEIS1 MTSS1 DSTN TUBA1A S100P KLHDC2 IFI27 MFAP2 LETMD1 DACH1 CDC42BPA FST KRT19 PAN2 MLPH HBP1 ZDHHC11 EPAS1 BDH2 PNMA2 KIF20A NDRG1
FXR1 VEGFA BTG1 MARF1 CYTH1 RND3 APOD UPK1B GRAMD1C FNDC3B MVP RPS27L TCN1 STC2 PPP2R5C DDAH2 MYO6 ANXA6 H2AC6 CBR3 TNNT1 AQP3 RPL36 CAPG PAPSS1
ANKMY2 SECISBP2L SCGB2A1 RTN2 ABCA5 ENPP2 VGLL1 MBNL2 ABCG1 ANXA11 SEPTIN10 RPL31 SCGB2A2 DAB2 IFITM1 PTPN12 STXBP2 SWAP70 GPSM2 GCC2 MAGED2 SAT1 ELF3 S100A12 RSRP1
PAPSS2 RAB40B DLK1 NEDD9 S100A11 ZNF277 CFD AKAP9 GRB7 PTN MYLIP GDF15 APOBEC3B NAV2 SNHG32 WASHC4 IGBP1 CST1 FBLN2 RGS10 CCNG2 ERBB4 SCGB1D2 IRS2 ARHGAP29
RCBTB2 RPS6KA2 CCN1 SHANK2 PLCB4 BTG2 FBLN1

Down-regulated or lower (75):
- PPIC (peptidylprolyl isomerase C)
- FHL1 (four and a half LIM domains 1)
- IFRD2 (interferon related developmental regulator 2)
- CCL19 (C-C motif chemokine ligand 19)
- ID1 (inhibitor of DNA binding 1)
- ADH1B (alcohol dehydrogenase 1B (class I), beta polypeptide)
- ZMPSTE24 (zinc metallopeptidase STE24)
- CXCL10 (C-X-C motif chemokine ligand 10)
- CCND2 (cyclin D2)
- CDCA4 (cell division cycle associated 4)
- MYBL2 (MYB proto-oncogene like 2)
- SLC39A14 (solute carrier family 39 member 14)
- NPY1R (neuropeptide Y receptor Y1)
- CXCL9 (C-X-C motif chemokine ligand 9)
- NOLC1 (nucleolar and coiled-body phosphoprotein 1)
- S100A7 (S100 calcium binding protein A7)
- LYZ (lysozyme)
- SRM (spermidine synthase)
- HSPA1A (heat shock protein family A (Hsp70) member 1A)
- C3 (complement C3)
- PI3 (peptidase inhibitor 3)
- APOB (apolipoprotein B)
- SLC16A1 (solute carrier family 16 member 1)
- PCCB (propionyl-CoA carboxylase subunit beta)
- FRZB (frizzled related protein)
- FCER1A (Fc epsilon receptor Ia)
- PRMT1 (protein arginine methyltransferase 1)
- SLC43A3 (solute carrier family 43 member 3)
- APOH (apolipoprotein H)
- MALT1 (MALT1 paracaspase)
- TMX2 (thioredoxin related transmembrane protein 2)
- PNP (purine nucleoside phosphorylase)
- AK2 (adenylate kinase 2)
- KRT6B (keratin 6B)
- RIOX2 (ribosomal oxygenase 2)
- PRSS2 (serine protease 2)
- AQP1 (aquaporin 1 (Colton blood group))
- TSPAN8 (tetraspanin 8)
- AGT (angiotensinogen)
- CFH (complement factor H)
- FGG (fibrinogen gamma chain)
- RAB5IF (RAB5 interacting factor)
- DHCR7 (7-dehydrocholesterol reductase)
- PPIF (peptidylprolyl isomerase F)
- LRP8 (LDL receptor related protein 8)
- ZWINT (ZW10 interacting kinetochore protein)
- FGA (fibrinogen alpha chain)
- ITM2A (integral membrane protein 2A)
- TGFBR2 (transforming growth factor beta receptor 2)
- CDC25A (cell division cycle 25A)
- TPK1 (thiamin pyrophosphokinase 1)
- ATF5 (activating transcription factor 5)
- FASN (fatty acid synthase)
- AKR1B10 (aldo-keto reductase family 1 member B10)
- GPX3 (glutathione peroxidase 3)
- C1QBP (complement C1q binding protein)
- SERPINA1 (serpin family A member 1)
- USP14 (ubiquitin specific peptidase 14)
- HP (haptoglobin)
- ATP6V0E2 (ATPase H+ transporting V0 subunit e2)
- POSTN (periostin)
- IL1R2 (interleukin 1 receptor type 2)
- KRT6A (keratin 6A)
- IL13RA2 (interleukin 13 receptor subunit alpha 2)
- GRPEL1 (GrpE like 1, mitochondrial)
- RTN1 (reticulon 1)
- ACLY (ATP citrate lyase)
- FOXG1 (forkhead box G1)
- DTL (denticleless E3 ubiquitin protein ligase adapter)
- TMEM97 (transmembrane protein 97)
- LAGE3 (L antigen family member 3)
- PBX3 (PBX homeobox 3)
- CTPS1 (CTP synthase 1)
- LIPG (lipase G, endothelial type)
- HSPH1 (heat shock protein family H (Hsp110) member 1)
